Organism: Homo sapiens
Source: Harmonizome dataset LINCS L1000 CMAP Signatures of Differentially Expressed Genes for Small Molecules
Set type: small molecule perturbation
Association: gene-small molecule associations by differential expression of gene following small molecule perturbation
Measurement: gene expression by L1000 assay

Increased expression (85):
1060P11.3, ADM, ADORA2B, ALDH1A3, ALDH3A2, AMIGO2, AREG, ASNS, ASS1, ATF3, CALM3, CAMK2N1, CD24, CD52, CD9, CHAC1, CIAO3, CLCA4, CSTA, CYP1B1, DDIT4, DNM1L, DSP, DST, DUOX2,
ECM1, EMP1, ENPP2, FADS3, FGFBP1, FOSL1, FST, G3BP1, GABRE, GABRP, GJA1, GREM1, GSDME, HLA-DQA1, IER3, INHBA, IPO13, IRF6, KRT13, KRT14, KRT15, KRT16, KRT17, KRT5, KRT6A,
KRT6B, LAMB3, LUM, MAFF, MMP10, MYBPC1, NDRG1, OLFM4, PEA15, PHLDA1, POLR2K, PPARG, S100A13, S100A14, S100A2, S100A7, S100A8, S100A9, SERPINB5, SLC25A4, SLC6A8, SPRR1A, SPRR1B, SRD5A1, TBX3,
TFAP2C, TGIF1, THBS2, TIPARP, TMEM158, TNFRSF12A, TSPAN1, UBE3C, UPP1, VEGFA

Decreased expression (26):
ADGRG6, AGR2, AKAP8, ANK3, AURKA, CAVIN2, CDC42, CST3, CXCL14, CXCL8, GPM6A, H2BC8, ICAM2, IGF2BP3, IRX5, KAZN, KIF14, LAMP5, LOC100505650, NOTCH2, NR2F2, PLK1, SST, THAP11, TPPP3,
VWF

Gene list: BRD-K02113016_AZD2281 (KU59436)_SW620_6.0_h_44.4_um
